# CPC012 MCF7 24H-BRD-K45842176-10.0

Organism: Homo sapiens
Source: Enrichr library LINCS L1000 Chem Pert
Set type: genes differentially expressed after treatment with a drug or compound
Resource: https://clue.io/

Up-regulated or higher (85):
ADCY2, ADH5, AKR1C3, AKR7A2, ALDH18A1, AMACR, ANK1, APOE, ARID1A, ARID5A, ASRGL1, ATN1, ATXN1, B9D2, BAG4, BCR, C2CD5, CALM1, CBLL1, CCL25, CCR9, CDC14A, CDHR1, CELF3, CEP76,
COL8A2, CPA4, CPD, CROCC, CTRB2, CYP2W1, DDX18, DNAH9, DNAJB12, DNAJC6, DNMT3L, DOCK9, DTL, EI24, FAM234B, FBXL12, FERMT2, FGA, GABRB3, GRID2, HAVCR1, HNRNPA3, HNRNPH2, HSD17B11, HSPA1L,
IDUA, IFNGR1, IL16, IL22RA1, INVS, ITGB3, LDLRAP1, MAIP1, MFNG, MTMR7, NR2F6, PMM2, PPP3R1, PROS1, PTGDR, PTK2B, RGS9, RNF34, RRP8, SLC27A3, SMC1A, SNCA, STK10, THRA, TM4SF1,
TOX4, TRIM13, UBQLN2, UCP3, USP14, ZNF132, ZWILCH, ZWINT, ZXDB, ZXDC

Down-regulated or lower (56):
- ACTB (actin beta)
- COL5A1 (collagen type V alpha 1 chain)
- PTPRC (protein tyrosine phosphatase receptor type C)
- ATP6V1D (ATPase H+ transporting V1 subunit D)
- APAF1 (apoptotic peptidase activating factor 1)
- TIMM17B (translocase of inner mitochondrial membrane 17B)
- GUCY1A2 (guanylate cyclase 1 soluble subunit alpha 2)
- CNOT4 (CCR4-NOT transcription complex subunit 4)
- CCDC33 (coiled-coil domain containing 33)
- ADCY1 (adenylate cyclase 1)
- EGFR (epidermal growth factor receptor)
- NOP14-AS1 (NOP14 antisense RNA 1)
- PAFAH1B3 (platelet activating factor acetylhydrolase 1b catalytic subunit 3)
- RNMT (RNA guanine-7 methyltransferase)
- CENPA (centromere protein A)
- FOLH1 (folate hydrolase 1)
- BCL6 (BCL6 transcription repressor)
- ACTR5 (actin related protein 5)
- TRMT5 (tRNA methyltransferase 5)
- UBE2J1 (ubiquitin conjugating enzyme E2 J1)
- GRK3 (G protein-coupled receptor kinase 3)
- ATP2A3 (ATPase sarcoplasmic/endoplasmic reticulum Ca2+ transporting 3)
- TGFBR2 (transforming growth factor beta receptor 2)
- DEGS1 (delta 4-desaturase, sphingolipid 1)
- AIF1 (allograft inflammatory factor 1)
- DUSP3 (dual specificity phosphatase 3)
- JMJD6 (jumonji domain containing 6, arginine demethylase and lysine hydroxylase)
- TOR1A (torsin family 1 member A)
- EVA1B (eva-1 homolog B)
- STAT5B (signal transducer and activator of transcription 5B)
- MYL9 (myosin light chain 9)
- PLEKHH3 (pleckstrin homology, MyTH4 and FERM domain containing H3)
- LAGE3 (L antigen family member 3)
- CPNE3 (copine 3)
- CR2 (complement C3d receptor 2)
- SACK1E (scaffolding CK1 anchoring protein E)
- OXCT1 (3-oxoacid CoA-transferase 1)
- DBN1 (drebrin 1)
- FXYD3 (FXYD domain containing ion transport regulator 3)
- PKIG (cAMP-dependent protein kinase inhibitor gamma)
- ARL1 (ARF like GTPase 1)
- DCPS (decapping enzyme, scavenger)
- PRB1 (proline rich protein BstNI subfamily 1)
- ATP8B4 (ATPase phospholipid transporting 8B4 (putative))
- CCDC40 (coiled-coil domain 40 molecular ruler complex subunit)
- KIFBP (kinesin family binding protein)
- DAXX (death domain associated protein)
- CD47 (CD47 molecule)
- EIF4G1 (eukaryotic translation initiation factor 4 gamma 1)
- TFDP1 (transcription factor Dp-1)
- EED (embryonic ectoderm development)
- GPX7 (glutathione peroxidase 7)
- DDX27 (DEAD-box helicase 27)
- PIK3C3 (phosphatidylinositol 3-kinase catalytic subunit type 3)
- FLJ11292
- CES3 (carboxylesterase 3)
